Organism: Homo sapiens
Source: Enrichr library L1000 Kinase and GPCR Perturbations
Set type: genes differentially expressed after knockdown, knockout, mutation or overexpression of the named gene
Resource: https://clue.io/

Up-regulated or higher (300):
A4GNT, AAK1, ABCB11, ABHD6, ACOT11, ACRV1, ACSM1, ACSM5, ACTL7B, ADAM28, ADAMTS8, ADCY8, ADGB, ADISSP, AIF1, AKAP3, AKAP6, ALDH7A1, ALOXE3, ANKRD40CL, APIP, APOC4, APOL6, ARHGAP26, ARHGEF17,
ARHGEF2, ATP1B2, ATP1B4, ATXN3, B4GALNT1, BAZ1B, BBS10, BCL3, BECN1, BLCAP, BRS3, BTBD8, C19orf73, C1orf115, CADPS, CALD1, CARF, CCDC15, CCDC30, CCDC40, CD226, CD5L, CDC25C, CDH9, CEACAM4,
CEBPG, CELA2B, CENPS, CER1, CHD2, CHGB, CHRNA6, CHRND, CMKLR2, CNOT4, COX7C, CPEB1, CPN2, CPT2, CR1, CRAT, CREG1, CRYGD, CSDC2, CYP4A11, DBT, DCLRE1B, DHX16, DLGAP2, DLK2,
DMD, DNAJB14, DNAJC28, DPH5, DRG1, DRICH1, EBI3, EDDM3A, EED, EHD4, EIF5B, ENSA, EPHA3, EPHB2, ETF1, FABP3, FADS2, FAM182B, FBL, FBXW11, FGF8, FH, FKBPL, FN3K, FOCAD,
FPGT, FRMD4A, FUT7, FYN, GADD45B, GAS2L1, GCFC2, GCNT4, GMFB, GOT1, GPATCH1, GPATCH2L, GPATCH4, GPR12, GRB2, GRM5, GTF2A1, GUCY2D, H4C1, HCCS, HESX1, HEXIM1, HOXA6, HOXC5, HOXD9,
HRH2, HTR2A, IFT54, IL17A, IL3, INTS12, ITPK1, ITSN1, IZUMO4, KANK2, KCNA2, KCNE2, KCNJ5, KCNK15, KIAA0509, KRT85, LAS1L, LDLR, LFNG, LIAS, LILRB5, LIMA1, LINC00339, LIPA, LMTK2,
LOC100294145, LOC257152, LOC284244, LOC441204, LOC646934, LRP2BP, LRRC49, MAGEB4, MAP1LC3C, MAP2K5, MAP4, MASP2, MBD5, MCAT, ME1, MEAK7, MMP15, MMP28, MRPL52, MRTFA, MST1L, MVK, MYBPH, MYCNOS, MYL9,
MYLK3, N4BP3, NAT8B, NCAM2, NCAPH2, NEK1, NGDN, NIPSNAP3B, NOCT, NPC1, NPR3, NR5A2, NRDC, OGA, OR6A2, OR7A5, OSBP, OTC, OVOL2, P2RX2, PACSIN2, PCDHA10, PHEX, PIN4, PKD2L2,
PLCE1, PNPLA3, POM121L9P, PPARA, PPFIBP2, PRDM16, PREP, PRKCE, PSMD1, PSMD12, PTEN, PTK2B, PTPN1, PXDN, QTMAN, RAB30, RBFA, REEP2, REPS2, RIMS3, RPL19, RPL27A, RPL30, RPL37, RPL38,
RPL7, RPL9, RPS24, RPS2P45, RREB1, RRH, RRM1, RRP1B, SACM1L, SARDH, SCARB1, SCN9A, SENP6, SEPTIN6, SERPINA10, SH2D3C, SIL1, SIRT5, SIX2, SLC1A3, SLC26A3, SLC49A3, SLC6A11, SNRNP70, SNU13,
SNX13, SOX1, SPINT3, SPP2, SRR, SSTR4, SSX5, SYNE1, SYNPO2L, TADA2A, TARS1, TASL, TCL1B, TFIP11, TFR2, TIAM2, TLE1, TLN2, TMEM39A, TNMD, TNNI1, TNNT2, TOGARAM1, TOMM70, TOP3A,
TP53I11, TRIP11, TSGA10, TSR3, TTC9, TUB, TUSC2, TXNRD3, UBL3, UCP1, UGT2B28, ULBP1, VPS53, YTHDC2, ZBTB3, ZC2HC1C, ZCCHC4, ZNF205-AS1, ZNF460, ZNF493, ZNF562, ZNF571, ZNF606, ZNF695, ZPR1P1

Down-regulated or lower (300):
ST3GAL2 SBSPON LOC57399 GRIN2A OR7C2 RFNG ANXA2P3 SPSB3 MUSK GDF15 PPIL2 SH2B1 SYT13 ADRB1 TUBAL3 UBOX5 EXTL3 SMPD3 TEX10 POFUT2 RAG2 OR1F1 NOTCH3 MAP3K10 MBL1P
ZMIZ2 ASAP3 PHF20L1 SRRT SEMA3B PDZD7 CELSR2 POMC VENTXP1 NPY2R KAT6A EOLA2 MAPK13 ACBD4 CNTNAP3B XYLB ADARB2 CCRL2 LSAMP GOLGA8B DENND1A LZTS1 PTGER3 JAG1 MAGEA8
AMBN STK11 TRMT2B GLP1R GFOD2 IFT122 EGFR CACNA1G TBC1D10B RPS15 LPCAT3 BTF3 RIMBP2 E2F5 GRIK5 IKBKB KRT23 SLC13A1 NRF1 UBASH3A CTSG IFNA6 TRMT2A TUBA8 INTS7
CTNNA3 KSR1 GNGT1 PIGC ELOVL4 ST8SIA2 LINC01565 TMLHE PRDM14 LINC00588 SDC1 HIF1A TEX41 TIMM9 FBXL8 CCDC134 TFAP2A POU6F1 LDAH MUS81 IL13 BHLHE41 EBAG9 LOC730101 SGMS1
NUP85 BRF1 GRM1 NOL8 MFAP2 SLC6A4 NPPC PIWIL2 TPRA1 CPTP VSX1 GP5 RBMY2FP KBTBD4 NCR2 OPRL1 GNB1L SOX30 ZNF536 NUDT7 EHMT2 PRPSAP2 C14orf93 DDR1 TRMO
RGS20 SPOCK2 NUMA1 HEYL CCDC82 STAT2 SH3TC2 OS9 SLC22A11 SMARCD1 ADAM20 RPS29 FOLH1 WNT1 CAPN10 DHX30 RASA3 GABRG3 SLC6A15 SMARCC1 CT55 DNAJB12 OXCT2 PIDD1 RFX3
FTO RPL32 RTEL1 EMILIN2 MIR9-1HG C5orf22 ZNF235 EEF1AKMT2 PLIN2 ABCF2 OR7C1 DDX4 TPH1 JADE2 SLC6A5 CNGB1 GLRA1 CNGB3 NFATC4 RPS18 BOK KIAA1549L FRAS1 STARD7 TLX2
RPL23AP53 SSH1 EEF1A1 SLC25A42 KCNJ6 WDR4 KCNQ4 TNFSF8 RPS10 CHRNE PYGO1 GPR37L1 CYCS PLSCR2 IRAG2 CTAGE11P ANXA13 TBL2 GLT8D2 ST20 NFX1 POLR1HASP KEL PLD1 SLC18A1
PLPPR3 TMEM50A ENTPD2 DGKA ZNF276 OGFOD2 DISC1 FAP LAMP2 RPLP1 HNRNPUL2 CDK10 MAU2 RPL13 ZNF442 LAP3 PRDM4 FAT4 OAZ3 RPS6 TM9SF4 PDE4B FGF3 COG2 RPL41
SLC22A2 MROH9 SNRPA1 TBCC AKIRIN2-AS1 TSC1 CCDC57 CCNL1 MGAT3 BIN3 CBL HTR3B LGALS3BP KCNC4 CCDC51 GMEB1 CTNNBIP1 PACS2 BTNL2 LYPLA2 CYP2A7P1 ZNF35 CPNE6 BMI1 PAX5
ATG4B CCNL2 PRKX SEZ6L COPZ1 COLEC10 GLS2 UBAP2 CST8 OTOF ATP6V0C IL4 SCYL2 ZNF614 KDM4D CA5B CEACAM3 CACNA1I IQCB1 SCAND2P SNTB2 PPP4R2 WDR6 USP6NL EIF2AK1
MORC1 TCL6 TRPV4 SLC8B1 MPP3 RPN1 MAP6D1 ALLC HTR7 NIN CDK5 TM7SF3 RPLP0 ZNF41 MMS19 OR5I1 IL36R INO80B DNM1 DUS2 MLL4 USH2A CASR PCBP3 IGHG1

Set: GABBR1 knockdown 96h HEPG2
